Organism: Mus musculus
Source: Enrichr library Gene Perturbations from GEO
Set type: genes differentially expressed after knockdown, knockout, mutation or overexpression of the named gene
Resource: http://www.ncbi.nlm.nih.gov/geo/

Up-regulated or higher (223):
Scn1b, Rpl28, Col6a3, Ran, Rpl3, Ppia, Tpt1, Acta1, C4a, Ldha, Pdlim3, Saa2, Sparc, Cox6a1, Actc1, Dscaml1, Map1lc3a, Surf4, Myl12a, Pdha1, Dynll1, Col4a2, Cyp2e1, Jund, Gm15772,
Rps10, Ybx1, Rpl5, Psap, Lum, Atp5mj, Ubb, C1qb, Lgals1, Cog6, Rpl13, Myh3, Col5a1, Tuba1c, Slc25a4, Eif2s3x, Plp2, Tsc22d1, Col6a2, Rcan1, Serpinh1, Mt2, Pgam2, Mup7, Dcn,
Rbm3, Bgn, Myl4, Ndufb3, Ddah2, Peg3, Mup4, Anxa5, Tuba1b, Col1a2, Npm1, Bin1, Svil, Rpl34, App, Tmsb10, Serpinb6a, Myom2, Fscn1, Nsa2, Atp5po, Maged2, Atp6v0c, C1qa, Meg3,
Laptm4a, Gnai2, C1qtnf3, Rps24, Gpx3, Itm2c, Myog, Rps3a1, Mpeg1, Col15a1, Ccl21a, Myadm, Ryr1, Tnnc2, Uqcrq, Eln, Rps2, Gm6570, Erh, Ctsb, Rpl22l1, Rps11, Lyz2, Alb, Eif4a3,
Rplp0, Capns1, Postn, Phlda3, Tyrobp, Mtss2, Eif3g, Pigr, Col3a1, Nrep, Cd99, Cdkn1c, Mup5, S100a6, Arhgdia, Serpina1e, Tmem119, Spp1, Gm11847, H19, Ankrd1, Eef1a2, Mup3, Myom1, H2-Eb1,
Rpl21, Myod1, Col4a1, Rps16-ps2, Rps23, Uqcr10, Cox5b, Hmgn1, Anp32b, Rps27rt, Btg2, Actr3, GM19558, Snrpb, Casq1, Sypl1, Gpc1, Chrnb1, Lgals3, Fga, Msn, Mgp, Tnnt1, Camk2b, Rps18-ps6,
C1qc, Itm2a, H2-Aa, Eno3, Cst3, Eef1a1, Actg1, Ly6e, Rps3, Rps28, Mup1, Macf1, Ppp1r14b, Txn1, Pabpc1, Mt1, Hif1a, Myh1, Col6a1, Hspb8, Mapk6, Cd63, Csrp3, Gapdh, Sumo1,
Col1a1, Cacng1, Ahnak, S100a11, Rpl27a-ps4, Col5a2, Plg, Gnb2, Rps26, Zfp703, Rpl19, Sypl2, Nfix, Hp, Angptl2, Tubb2a, Rps7, Rac1, Ctss, Tram1, Tubb5, Tubb6, Actb, Tmsb4x, Rps19,
Tnni1, Cox7c, Arl6ip5, Rrad, Tuba1a, Cyba, Rps15a, Emp1, Tmem38b, Myl1, Cd74, Igf2, Lmna, Rps27a, Plac8, Rpl7, Anxa2, Atp1b3, Rpl8, Morf4l2, Apoa1, Gatm, Tmem176b

Down-regulated or lower (377):
Mug3-ps, Cript, Mug2, Cp, Ndufb5, Cps1, Mtch2, Rbp4, Ndufab1, Rdh7, Rnf141, Hsd3b7, Slc25a20, Ilrun, Hsd11b1, Timm23, Hagh, Fth1, Ube2l3, MARC2, Copb2, Tdo2, Rnf11, Mrpl30, Tnnt3,
Vtn, Ahcy, Inmt, Cryab, Psma6, Ndufa5, Myl2, Serpina1c, Hadh, Sar1b, Ftl1-ps2, Nnt, Etfa, Ephx1, Rgn, Agt, Pla2g12a, Pgrmc1, Phpt1, Amy1, Ndufb9, Gabarap, Adh1, Ubc, Dhrs4,
Uqcrh, H2-K1, Scp2, Ndufa7, Cox6a2, Prdx1, Ttr, Tff1, Slc22a1, Cfhr4, Ndufc1, Apoc2, Glo1, Retreg1, Srebf1, Cideb, Acss1, Rabac1, Cyp2d12, Esd, Cyp3a11, Myh4, Cox7b, Ndufs2, Sdhc,
Chchd10, Cyp2d26, Cebpa, Apoc4, Ceacam1, Dnaja3, Wdr83os, Slc38a4, Dld, Csad, Aldob, Ndufa6, Pzp2, Ak1, H2-Q7, Pttg1, Prdx6, Apoh, Cdo1, Coq10a, Ddt, Ca3, Pkia, Adh5, Morf4l1,
Cyp7b1, Hgd, Ifitm3, Serpina3m, Grcc10, Rpl37, Aldh1a1, Idi1, Lpl, Itih2, Cyp2a12, Acaa2, Fmc1, Akr1c6, Uqcrb, Dlst, Eci1, Slc2a2, Gstm1, Stard10, Errfi1, Mfn1, Tat, Hibadh, Rpl37a,
Ugp2, Mgst1, Hba-a1, Pygm, Pcbd1, Egln1, Atp5c1-ps, Acly, Slc7a2, Slc25a39, Erdr1x, Uqcr11, Fmo5, Oat, Atp2a2, Atp2a1, Fabp3, Ltbp4, Cyp4a10, Atox1, Gck, Tmem129, Ugt2b5, Comt, Fh1,
Timp3, Lpin1, Gstm3, Sptbn1, Cyp2f2, Nomo1, Rnaset2a, Zbtb16, Rnf167, Cyp3a25, Hadhb, Adipoq, Aldh2, Slc2a4, Slc25a15, Tmem205, Mdh2, Isca1, Cox7a1, Oxct1, Tango2, Fbp1, Rmnd5a, Mknk2, Ndufb8,
Ndrg2, Uqcrc1, Gabarapl1, Calm1, Fkbp8, Atp5f1a, Gatd3a, Rap1gap, Sdhb, Plac9, Mug1, Tle5, Pfkm, H2-Q10, Gc, Park7, Cebpb, Fkbp5, Serpinf1, Hspa9, Upp2, Ndufv2, Pxmp2, Ptp4a3, Apoa2,
Gstp1, Acyp2, Gnmt, Ncbp2as2, Slc30a3, Cyp4a12b, Ethe1, Twf2, Acadm, Idh2, Serinc3, Prdx3, Ghr, Cyp2c67, Serpinc1, GM19491, Uqcc1, Abcc3, Scd1, Pgm2, C4bp, Ptp4a1, Hbb-b2, Atp5pf, Fasn,
Abcd3, Gstz1, Mlycd, Jtb, Ppa1, Gstt1, Prdx5, Slc25a1, Saraf, Cd1d2, Gstk1, B2m, Ndufs6, Grina, Atp5f1c, Cyp3a16, Fah, Chpt1, Gcdh, Gng5, Arg1, Cyp2a5, H2-D1, Ugt1a10, Coq9,
Prdx6b, Dynll2, Tpm2, Hint2, Eif3j1, Fads1, Selenbp1, Aass, Ndufa11, Ephx2, Stom, Rbm38, Eif4a2, Pah, Lonp2, Pon1, Rnase4, Cox7a2, Me1, Gaa, Ndufs3, Phyh, Mpc2, Fxyd1, Myl3,
Ndufs5, Suclg2, Kng1, Ybx3, Dbi, Apoa4, Cat, Pcyt2, Cyb5a, Ces1c, Gcsh, Ugt2b34, Fpgs, Adk, Hsd17b4, Eif3k, Rnf10, Ube2b, Ivd, Dmgdh, Cd59a, Cyp2d10, Igkc, Ndufa8, C8g,
Hpn, Tlcd4, Dusp1, Ldb3, Chchd3, F5, Wfs1, Stk40, Thrsp, Ogdh, Uox, Suclg1, Upk3b, Bnip3, Aldh7a1, Glrx3, Sod1, Rps6, Elovl5, Itm2b, Ugdh, Gsta2, Ambp, Rarres2, Ppm1a,
Serpina1a, Aco2, Serpina1b, Pnpla2, Cyp2c50, Aadac, Vkorc1, Hspa5, Higd2a, Alas2, Qdpr, Myl12b, Hspe1, Cyp1a2, Plbd1, Hba-a2, Reep6, Alas1, Adss1, Adipor2, Anxa6, Hint1, Mb, Ccng1, Apoa5,
Pdhb, Apoc1, Cmbl, Slc10a1, Akr7a5, Polr2m, Cfd, Cystm1, Ces3a, Etfdh, Bhmt, F2, Hsd17b10, Ldhb, Acaa1b, Uqcrc2, Hdlbp, Dmpk, Gsta3, Gjb2, Ech1, Cyp4v3, Micos10, Nrap, Ctsd,
Igf1, Hamp

Set: Dmd Deficiency mouse GSE897 sample 904
Study: GSE897
